Gene list: CPC006 MCF7 24H-7-nitroindazole-80.0
Species: Homo sapiens
Database: Enrichr library LINCS L1000 Chem Pert
Set type: genes differentially expressed after treatment with a drug or compound
Resource: https://clue.io/

Up-regulated or higher (35):
SNHG20, USP14, ANKRD12, C6orf62, ERLIN1, SH3BP5, RPAP1, COPZ1, FBXO24, CELF2, EP300, ERGIC3, PRR5, ACAA2, AMT, B3GALT1, CD81, CASKIN2, PROS1, CLN3, PTK2B, BNC2, LOC100170939, CDHR1, ADAM17,
TBX10, MBNL2, DTL, KCND3, MAP2K4, NOC2L, TMEM258, AMDHD2, MAPKBP1, METTL4

Down-regulated or lower (14):
- ALDH6A1 (aldehyde dehydrogenase 6 family member A1)
- APBB2 (amyloid beta precursor protein binding family B member 2)
- ATP6V0A1 (ATPase H+ transporting V0 subunit a1)
- CDKN2A (cyclin dependent kinase inhibitor 2A)
- CMA1 (chymase 1)
- CNOT8 (CCR4-NOT transcription complex subunit 8)
- DENND3 (DENN domain containing 3)
- DMAC2 (distal membrane arm assembly component 2)
- ETAA1 (ETAA1 activator of ATR kinase)
- FAM120A (family with sequence similarity 120 member A)
- GRK3 (G protein-coupled receptor kinase 3)
- HOXB8 (homeobox B8)
- NR2E3 (nuclear receptor subfamily 2 group E member 3)
- WIPF2 (WAS/WASL interacting protein family member 2)
